Gene list: CPC006 VCAP 24H-tl hras26 brd-k01877528-10.0
Species: Homo sapiens
Database: Enrichr library LINCS L1000 Chem Pert
Set type: genes differentially expressed after treatment with a drug or compound
Resource: https://clue.io/

Up-regulated or higher (84):
AASS, ABR, ADRA1A, AGO2, AKAP8L, AKAP9, ALDOB, ANK1, ANO2, APOBEC3G, APOE, ARHGAP22, BAZ2A, BRWD1, BSPRY, CAPN10, CCKAR, CCR9, CD164, CD81, CD93, CDHR1, CEP290, CEP97, CIRBP,
CLCNKB, CLEC16A, CLN3, CRBN, CTF1, CYP2R1, DDX31, DICER1, DTL, EP300, EPB41L1, ERG, ERGIC3, ERLIN1, FAM234B, FOXC2, FUBP1, HDGFL3, HHLA1, HNRNPH2, HOMER2, HSP90B1, HSPH1, IL16, KRT4,
LAMB4, LAP3, LIMCH1, LMX1B, MARCKS, MBNL1, MELK, MIS18A, MLNR, NPM1, NPM3, NR0B1, NR0B2, NREP, NRXN2, PKP3, PLPBP, POLD4, PRR5, PTK2B, PWP1, SMC1A, SNHG20, SYNGR3, TIMM44,
TMEM258, TMPRSS3, TNFAIP8, XRCC4, ZNF10, ZWILCH, ZWINT, ZXDB, ZXDC

Down-regulated or lower (51):
ABCA6, ACOT7, ALDH7A1, ALPP, ANGPT2, ANXA2, ANXA7, APOE, AQP4, ARNT2, ATP12A, ATP2B1, BEX4, CALM1, CASP10, CASP2, CCDC33, CD80, CES2, CHRNA3, CIB2, CNOT4, CSTF1, CTSD, DDR2,
DNAJC9, DNASE2, DOCK2, EIF1, EIF1AX, EPRS1, EXTL1, FBXW4P1, GMDS, GRB14, HOMER3, HOXD10, HSD17B12, KYAT3, LINC00574, MIF, NOP14-AS1, RETREG2, SLC35F2, ST3GAL5, TPD52L2, UFM1, WDR83OS, YJU2, ZNF821,
ZNF862
